# CPC013 MCF7 6H-BRD-K11795542-10.0

Organism: Homo sapiens
Source: Enrichr library LINCS L1000 Chem Pert
Set type: genes differentially expressed after treatment with a drug or compound
Resource: https://clue.io/

Up-regulated or higher (101):
- ACAA2 (acetyl-CoA acyltransferase 2)
- ADAM17 (ADAM metallopeptidase domain 17)
- ADCY9 (adenylate cyclase 9)
- ADSL (adenylosuccinate lyase)
- AGER (advanced glycosylation end-product specific receptor)
- AHCYL2 (adenosylhomocysteinase like 2)
- ALOX5AP (arachidonate 5-lipoxygenase activating protein)
- ALPG (alkaline phosphatase, germ cell)
- AP2B1 (adaptor related protein complex 2 subunit beta 1)
- APOA1 (apolipoprotein A1)
- APOE (apolipoprotein E)
- ATP6V0A1 (ATPase H+ transporting V0 subunit a1)
- BAHCC1 (BAH domain and coiled-coil containing 1)
- BCKDHB (branched chain keto acid dehydrogenase E1 subunit beta)
- BRD4 (bromodomain containing 4)
- C14orf93 (chromosome 14 open reading frame 93)
- CAPN10 (calpain 10)
- CCL18 (C-C motif chemokine ligand 18)
- CCND2 (cyclin D2)
- CLOCK (clock circadian regulator)
- CMTM6 (CKLF like MARVEL transmembrane domain containing 6)
- CNOT7 (CCR4-NOT transcription complex subunit 7)
- COLGALT2 (collagen beta(1-O)galactosyltransferase 2)
- COPZ1 (coat protein complex I subunit zeta 1)
- CPD (carboxypeptidase D)
- CPNE6 (copine 6)
- CYBB (cytochrome b-245 beta chain)
- CYP1A2 (cytochrome P450 family 1 subfamily A member 2)
- DAPK1 (death associated protein kinase 1)
- DOCK9 (dedicator of cytokinesis 9)
- DTNA (dystrobrevin alpha)
- DTX2 (deltex E3 ubiquitin ligase 2)
- EPS8L2 (EPS8 signaling adaptor L2)
- ERAL1 (Era like 12S mitochondrial rRNA chaperone 1)
- GSAP (gamma-secretase activating protein)
- GYG2 (glycogenin 2)
- HAVCR1 (hepatitis A virus cellular receptor 1)
- HAX1 (HCLS1 associated protein X-1)
- HBB (hemoglobin subunit beta)
- HSPG2 (heparan sulfate proteoglycan 2)
- HTR5A (5-hydroxytryptamine receptor 5A)
- HUNK (hormonally up-regulated Neu-associated kinase)
- HUS1 (HUS1 checkpoint clamp component)
- ID3 (inhibitor of DNA binding 3)
- ID4 (inhibitor of DNA binding 4)
- IFNA14 (interferon alpha 14)
- IFNA16 (interferon alpha 16)
- IFNW1 (interferon omega 1)
- IFT122 (intraflagellar transport 122)
- IGF1R (insulin like growth factor 1 receptor)
- IGF2R (insulin like growth factor 2 receptor)
- IGFALS (insulin like growth factor binding protein acid labile subunit)
- IMPG1 (interphotoreceptor matrix proteoglycan 1)
- ITGA2 (integrin subunit alpha 2)
- KARS1 (lysyl-tRNA synthetase 1)
- KCNA3 (potassium voltage-gated channel subfamily A member 3)
- KDM4A (lysine demethylase 4A)
- KIF22 (kinesin family member 22)
- KRT4 (keratin 4)
- LGR4 (leucine rich repeat containing G protein-coupled receptor 4)
- LIMCH1 (LIM and calponin homology domains 1)
- LOX (lysyl oxidase)
- MAB21L1 (mab-21 like 1)
- MAPRE3 (microtubule associated protein RP/EB family member 3)
- MEAK7 (MTOR associated protein MEAK7)
- MLNR (motilin receptor)
- MPP3 (MAGUK p55 scaffold protein 3)
- NEU2 (neuraminidase 2)
- NPRL3 (NPR3 like, GATOR1 complex subunit)
- NR2E3 (nuclear receptor subfamily 2 group E member 3)
- NR3C1 (nuclear receptor subfamily 3 group C member 1)
- NTRK2 (neurotrophic receptor tyrosine kinase 2)
- OCEL1 (occludin/ELL domain containing 1)
- OGT (O-linked N-acetylglucosamine (GlcNAc) transferase)
- PHC1 (polyhomeotic homolog 1)
- PIP (prolactin induced protein)
- PIP4K2A (phosphatidylinositol-5-phosphate 4-kinase type 2 alpha)
- PPP1R7 (protein phosphatase 1 regulatory subunit 7)
- PPP2R5D (protein phosphatase 2 regulatory subunit B'delta)
- PRDM5 (PR/SET domain 5)
- PROM1 (prominin 1)
- PRPF18 (pre-mRNA processing factor 18)
- PRR16 (proline rich 16)
- PSMB4 (proteasome 20S subunit beta 4)
- PTMA (prothymosin alpha)
- PTPRC (protein tyrosine phosphatase receptor type C)
- PVR (PVR cell adhesion molecule)
- RADX (RPA1 related single stranded DNA binding protein, X-linked)
- RGS9 (regulator of G protein signaling 9)
- SEC63 (SEC63 protein translocation regulator)
- SMNDC1 (survival motor neuron domain containing 1)
- SPIDR (scaffold protein involved in DNA repair)
- TAFAZZIN (tafazzin, phospholipid-lysophospholipid transacylase)
- TBC1D1 (TBC1 domain family member 1)
- TBX10 (T-box transcription factor 10)
- TEAD3 (TEA domain transcription factor 3)
- TFDP2 (transcription factor Dp-2)
- TM4SF1 (transmembrane 4 L six family member 1)
- TSSK2 (testis specific serine kinase 2)
- ULK2 (unc-51 like autophagy activating kinase 2)
- WSB1 (WD repeat and SOCS box containing 1)

Down-regulated or lower (210):
ABCD2, ABLIM1, ACAP1, ACTB, ADAM11, ADAMTSL3, ADCK2, ADORA1, AGK, AGRP, AJAP1, AMBN, ANGPTL2, ANKRD10, ANKRD36BP2, ANXA5, AOAH, APLP2, APOM, AQP3, AQP4, ARG2, ARHGAP25, ARHGAP32, ARHGAP44,
ASB1, ASGR2, ASMTL-AS1, ATP2C1, ATP6V0A1, ATP8B4, ATPAF2, ATXN7L1, AURKB, B3GNT1, B4GALT1, BABAM2, BACH1, BASP1, BBS9, BCAT2, BIN3-IT1, BSPRY, BTG3, BUD31, C3, CA12, CACNA1I, CACNB3, CALCA,
CALM1, CALU, CAMK1G, CANX, CAPNS1, CAPRIN1, CASP3, CAT, CBFB, CCDC33, CCDC40, CCN2, CCNA1, CCND3, CCNT2, CCT8, CD163, CD6, CD84, CD86, CDH8, CELF2, CENPF, CEP135, CEP83,
CHD3, CHI3L1, CLASRP, CLCN4, CNIH1, COL1A1, COL6A1, COPB2, COPS7A, CPNE3, CREB3L2, CREBBP, CROCC, CTDSPL, CTRL, CTSH, CYLD, CYP20A1, CYP27B1, CYRIA, DAXX, DDB2, DDX19A, DDX4, DDX41,
DEPDC5, DGKZ, DHX34, DLEU1, DMAC2L, DNAJA3, DNAJC4, DOP1A, DPEP1, DUS2, DUSP1, EDNRB, EED, EEF1E1, EGFR, EGR4, ESR1, FAM13A, FBXL12, FBXW12, FERMT2, FFAR3, FGF6, FGFR2, FKBP4,
FLOT1, FPR3, FTCD, FZD8, GABRA4, GADD45A, GARRE1, GCNT3, GEMIN4, GGTLC2, GINS3, GJB1, GK, GNA12, GNS, GOLGA7, GOSR1, GOSR2, GPX7, GRAMD1C, GRB10, HADHB, HAND2, HDGFL3, HEG1,
HFE, HIF1AN, HIKESHI, HLA-B, HLA-DQB1, HLTF, HOPX, HR, HROB, HSPH1, ICAM3, IGHM, IQGAP1, JADE2, JMJD6, KHDC4, KIF14, KIF5C, KLHL21, LIPA, MAP2K5, METRN, MNAT1, MOK, MYL9,
MYRF, NOSIP, NPC1, NREP, NUP93, NUSAP1, OPLAH, OSGIN1, PCM1, PLSCR3, PSMA7, PSMD2, PSPH, PUM2, RFC2, RHOV, RPN1, RXYLT1, SESN1, SGCB, SKIC2, SLC25A14, SLC35A1, SLC52A1, SORBS3,
SPAG7, SPOCK3, STAT3, STAT5B, TMCO1, TMEM97, TSR3, VAV3, VPS28, ZNF586
